TAK-901_RPMI-7951
Homo sapiens, Harmonizome dataset Tahoe Therapeutics Tahoe 100M Perturbation Atlas

TAK-901 perturbation in RPMI-7951 cell line (Tahoe Therapeutics)

Set type: drug perturbation
Association: gene-drug perturbation associations by differential expression of gene following drug perturbation
Measurement: gene expression by RNA-seq

Increased expression (100):
B2M, FN1, VEGFA, FTH1, VIM, NRP1, HDAC9, SPARC, JARID2, LOXL2, STC1, KCNMA1, ITPR1, CD44, ANXA2, NAV1, PLOD2, ZBTB38, EML5, GBE1, AGAP1, RPS6, COL5A1, RUNX1, ABCA1,
NFATC2, SRRM2, MMP12, IGFBP3, FRMD4A, GRB10, APCDD1L, SP100, EIF2AK2, ENO1, TGFBI, PSD3, TENT5A, TRIO, FNIP1, IFI44L, SPTBN1, COL6A2, RAB7A, TPM1, PLEKHA4, NDRG1, CEMIP, IGF2BP2, MMP2,
EEF2, INHBA, LRRFIP1, RPS17, COL5A3, CDH13, FBXO32, RAI14, TMEM178B, SMAD3, PAG1, NAV2, FAT1, DCBLD2, CXCL8, AGPAT5, ASAP1, RICTOR, ECE1, PTPRF, HERC4, PPFIBP1, PARP14, ABL2, EGR1,
TASOR2, HSP90AA1, CD109, GOLGB1, DST, LYST, MX1, PRRC2C, BNIP3L, LHFPL2, HSP90AB1, COL4A2, SLC6A6, BIRC6, TOP1, ZNF638, CALR, PTPRE, FHIT, OSBPL8, ZSWIM6, N4BP2L2, PTPRG, P4HA1, BCAT1

Decreased expression (100):
- HSPA5 (heat shock protein family A (Hsp70) member 5)
- PTMA (prothymosin alpha)
- TNFAIP3 (TNF alpha induced protein 3)
- IFIT2 (interferon induced protein with tetratricopeptide repeats 2)
- HIF1A (hypoxia inducible factor 1 subunit alpha)
- MT2A (metallothionein 2A)
- ANLN (anillin, actin binding protein)
- CENPF (centromere protein F)
- PGK1 (phosphoglycerate kinase 1)
- TOP2A (DNA topoisomerase II alpha)
- TPX2 (TPX2 microtubule nucleation factor)
- SMC4 (structural maintenance of chromosomes 4)
- HMGB2 (high mobility group box 2)
- HNRNPA2B1 (heterogeneous nuclear ribonucleoprotein A2/B1)
- MKI67 (marker of proliferation Ki-67)
- GAPDH (glyceraldehyde-3-phosphate dehydrogenase)
- DIAPH3 (diaphanous related formin 3)
- CALM2 (calmodulin 2)
- STAT1 (signal transducer and activator of transcription 1)
- FKBP1A (FKBP prolyl isomerase 1A)
- S100A6 (S100 calcium binding protein A6)
- P4HA2 (prolyl 4-hydroxylase subunit alpha 2)
- FAM162A (family with sequence similarity 162 member A)
- NUCKS1 (nuclear casein kinase and cyclin dependent kinase substrate 1)
- ITGB1 (integrin subunit beta 1)
- KDM3A (lysine demethylase 3A)
- ARL6IP1 (ARL6 interacting reticulophagy regulator 1)
- SNX14 (sorting nexin 14)
- RAD21 (RAD21 cohesin complex component)
- NCOA7 (nuclear receptor coactivator 7)
- WSB1 (WD repeat and SOCS box containing 1)
- KIF4A (kinesin family member 4A)
- CKAP2L (cytoskeleton associated protein 2L)
- APOLD1 (apolipoprotein L domain containing 1)
- HMGB1 (high mobility group box 1)
- NUP58 (nucleoporin 58)
- ERLEC1 (endoplasmic reticulum lectin 1)
- TTK (TTK protein kinase)
- PID1 (phosphotyrosine interaction domain containing 1)
- CENPE (centromere protein E)
- INSIG1 (insulin induced gene 1)
- MT1E (metallothionein 1E)
- LGALS1 (galectin 1)
- HNRNPA3 (heterogeneous nuclear ribonucleoprotein A3)
- ASPM (assembly factor for spindle microtubules)
- XPO1 (exportin 1)
- TMEM39A (transmembrane protein 39A)
- KIF20B (kinesin family member 20B)
- ARHGAP11A (Rho GTPase activating protein 11A)
- ECT2 (epithelial cell transforming 2)
- SUCO (SUN domain containing ossification factor)
- SGO2 (shugoshin 2)
- HP1BP3 (heterochromatin protein 1 binding protein 3)
- SPAG9 (sperm associated antigen 9)
- LCORL (ligand dependent nuclear receptor corepressor like)
- ACTR2 (actin related protein 2)
- PHIP (PHIP subunit of CUL4-Ring ligase complex)
- ZNF292 (zinc finger protein 292)
- MIS18BP1 (MIS18 binding protein 1)
- PRC1 (protein regulator of cytokinesis 1)
- SCLT1 (sodium channel and clathrin linker 1)
- NUSAP1 (nucleolar and spindle associated protein 1)
- MORF4L1 (mortality factor 4 like 1)
- SCD (stearoyl-CoA desaturase)
- TFG (trafficking from ER to golgi regulator)
- INPP4B (inositol polyphosphate-4-phosphatase type II B)
- RSRC1 (arginine and serine rich coiled-coil 1)
- CKAP5 (cytoskeleton associated protein 5)
- TMEM158 (transmembrane protein 158)
- NR4A2 (nuclear receptor subfamily 4 group A member 2)
- MORF4L2 (mortality factor 4 like 2)
- SDC4 (syndecan 4)
- CKAP2 (cytoskeleton associated protein 2)
- CD63 (CD63 molecule)
- PRR11 (proline rich 11)
- CTNNB1 (catenin beta 1)
- GOLT1B (golgi transport 1B)
- CAVIN1 (caveolae associated protein 1)
- GPSM2 (G protein signaling modulator 2)
- CLINT1 (clathrin interactor 1)
- STAU1 (staufen double-stranded RNA binding protein 1)
- RAB1A (RAB1A, member RAS oncogene family)
- BRWD3 (bromodomain and WD repeat domain containing 3)
- NUF2 (NUF2 component of NDC80 kinetochore complex)
- KIF14 (kinesin family member 14)
- F3 (coagulation factor III, tissue factor)
- IER3 (immediate early response 3)
- GNAS (GNAS complex locus)
- PXDN (peroxidasin)
- CDCA2 (cell division cycle associated 2)
- NCAPG (non-SMC condensin I complex subunit G)
- SF3B2 (splicing factor 3b subunit 2)
- CEP152 (centrosomal protein 152)
- ELF2 (E74 like ETS transcription factor 2)
- SRGN (serglycin)
- GAS2L3 (growth arrest specific 2 like 3)
- CNOT8 (CCR4-NOT transcription complex subunit 8)
- PREPL (prolyl endopeptidase like)
- TIPARP (TCDD inducible poly(ADP-ribose) polymerase)
- HOOK2 (hook microtubule tethering protein 2)
